Organism: Homo sapiens
Source: Enrichr library LINCS L1000 Chem Pert
Set type: genes differentially expressed after treatment with a drug or compound
Resource: https://clue.io/

Up-regulated or higher (50):
- ABCC4 (ATP binding cassette subfamily C member 4 (PEL blood group))
- ANXA4 (annexin A4)
- ATRX (ATRX chromatin remodeler)
- CD9 (CD9 molecule)
- CEACAM6 (CEA cell adhesion molecule 6)
- CLDN10 (claudin 10)
- COL4A5 (collagen type IV alpha 5 chain)
- CTSE (cathepsin E)
- CTSH (cathepsin H)
- CXCL2 (C-X-C motif chemokine ligand 2)
- CYB561 (cytochrome b561)
- DHDDS (dehydrodolichyl diphosphate synthase subunit)
- FAS (Fas cell surface death receptor)
- FGG (fibrinogen gamma chain)
- FTH1 (ferritin heavy chain 1)
- FUCA1 (alpha-L-fucosidase 1)
- GALNT2 (polypeptide N-acetylgalactosaminyltransferase 2)
- IGHMBP2 (immunoglobulin mu DNA binding protein 2)
- KLK3 (kallikrein related peptidase 3)
- KRT19 (keratin 19)
- LCN2 (lipocalin 2)
- LXN (latexin)
- MAF (MAF bZIP transcription factor)
- MEIS1 (Meis homeobox 1)
- MICAL2 (microtubule associated monooxygenase, calponin and LIM domain containing 2)
- NOSIP (nitric oxide synthase interacting protein)
- NRIP1 (nuclear receptor interacting protein 1)
- PLEC (plectin)
- PPP3CA (protein phosphatase 3 catalytic subunit alpha)
- RARRES1 (retinoic acid receptor responder 1)
- RPP38 (ribonuclease P/MRP subunit p38)
- SAT1 (spermidine/spermine N1-acetyltransferase 1)
- SELENBP1 (selenium binding protein 1)
- SFTPA2 (surfactant protein A2)
- SFTPB (surfactant protein B)
- SFTPC (surfactant protein C)
- SFTPD (surfactant protein D)
- SGK1 (serum/glucocorticoid regulated kinase 1)
- SLC44A4 (solute carrier family 44 member 4)
- SLC4A4 (solute carrier family 4 member 4)
- SLC6A8 (solute carrier family 6 member 8)
- SMAD3 (SMAD family member 3)
- SMPDL3A (sphingomyelin phosphodiesterase acid like 3A)
- SPATA20 (spermatogenesis associated 20)
- TARP (TCR gamma alternate reading frame protein)
- TBX2 (T-box transcription factor 2)
- TLR4 (toll like receptor 4)
- TMPRSS2 (transmembrane serine protease 2)
- WFDC1 (WAP four-disulfide core domain 1)
- WT1 (WT1 transcription factor)

Down-regulated or lower (180):
ECT2, RHOBTB3, UBE2S, TMEM45A, CDC6, RRM2, NEIL3, ATAD2, SPC25, ARHGDIB, DEPDC1, YKT6, CXCL12, TACC3, BUB1B, NIBAN1, EZH2, CDC45, KRT15, KLK10, TIMELESS, ASF1B, KIF18B, THBS1, SMC2,
NCAPG2, NUSAP1, RFC3, PLK4, ASPM, CBR3, ZWINT, PBK, MCM5, TOP2A, STC2, RAD51AP1, FOXM1, DCK, S100B, TMEM106C, PLK1, BRCA1, CHEK1, CDC20, HJURP, DLGAP5, CARHSP1, NEK2, FEN1,
TROAP, AURKB, TYMS, RAD21, WEE1, CEP55, RACGAP1, MCM7, SHCBP1, MYBL2, HOXB7, TSPAN13, GTSE1, MCM10, PCLAF, CDCA8, CENPA, DONSON, IGL, CCNE2, CDT1, MELK, LIG1, CDC25B, CDK1,
FBXO5, KIF11, NNMT, MKI67, MCM2, MICB, CDCA3, USP1, F2R, CAV1, DSCC1, IL1RAP, CRYAB, PCNA, GATA3, MMP12, NUCKS1, CENPN, KIF20A, CCNB2, HEATR1, CDCA4, MYBL1, NCAPD2, SNAP25,
NCAPG, CKS1B, CRABP2, TTK, MAD2L1, APOD, RRM1, H4C3, DEK, CENPF, PRC1, DHFR, KPNA2, KIF15, UBE2C, EXO1, RAD51, MCM4, POLE3, SLC7A5, KRT14, SPAG5, GGH, ANP32E, RFC5,
TFPI2, OIP5, MCM6, CDK2, BIRC5, HOXC6, RCAN1, CDKN3, ZWILCH, PRIM1, CA12, NEMP1, FANCG, TRIP13, BUB1, TPX2, ESPL1, CDKN2C, KIF4A, CDC25A, MAL, FANCI, DTL, IGFBP6, KIF23,
CENPE, GPSM2, LHFPL6, IGFBP2, RFWD3, RFC2, NDC80, ARL6IP1, HMGB2, KIF18A, CCNA2, CENPU, SMC4, KIFC1, DNAJC9, PTP4A1, STMN1, PTTG1, NCAPH, ADM, GINS1, CKAP2, E2F8, NSD2, TMPO,
LMNB1, GINS2, RNASEH2A, HMMR, TK1

Gene list: LJP006 LNCAP 24H-palbociclib-10
